Cell-essential genes from a targeted transcription factor screen in NCI-H526
Homo sapiens, BioGRID ORCS

this is not a genome-wide screen; the authors screened a targeted kinase domain library in AML versus non-AML cells

Cells: NCI-H526 (Lung Cancer Cell Line)
Setup: Timecourse, 12 Doublings
Phenotype: cell proliferation
Library: Human Kinase Domain-Focused CRISPR Knockout Library (CRISPRn, knockout, Cas9)
Format: Pool, negative selection
Genes scored: 479
Analysis: Log2 Fold Change (L2FC)
Hit criterion: Score.1 (CRISPR Score (CS)) < -1.5
Study: Tarumoto Y (2018), PMID 29526696

Hits (28):
- IGF1R (insulin like growth factor 1 receptor): CRISPR Score (CS) -4.78
- CDC7 (cell division cycle 7): CRISPR Score (CS) -4.64
- PRP4K (pre-mRNA processing factor kinase PRP4K): CRISPR Score (CS) -4.64
- PLK4 (polo like kinase 4): CRISPR Score (CS) -3.95
- RIOK1 (RIO kinase 1): CRISPR Score (CS) -3.68
- PLK1 (polo like kinase 1): CRISPR Score (CS) -3.49
- BUB1B (BUB1 mitotic checkpoint serine/threonine kinase B): CRISPR Score (CS) -3.43
- CIT (citron rho-interacting serine/threonine kinase): CRISPR Score (CS) -3.17
- AURKB (aurora kinase B): CRISPR Score (CS) -3.11
- WEE1 (WEE1 G2 checkpoint kinase): CRISPR Score (CS) -3.05
- CDK7 (cyclin dependent kinase 7): CRISPR Score (CS) -3.04
- CDK11B (cyclin dependent kinase 11B): CRISPR Score (CS) -2.8
- CDK2 (cyclin dependent kinase 2): CRISPR Score (CS) -2.76
- CDK1 (cyclin dependent kinase 1): CRISPR Score (CS) -2.75
- MTOR (mechanistic target of rapamycin kinase): CRISPR Score (CS) -2.71
- RIOK2 (RIO kinase 2): CRISPR Score (CS) -2.63
- AURKA (aurora kinase A): CRISPR Score (CS) -2.6
- ATR (ATR checkpoint kinase): CRISPR Score (CS) -2.54
- TRRAP (transformation/transcription domain associated protein): CRISPR Score (CS) -2.52
- VRK1 (VRK serine/threonine kinase 1): CRISPR Score (CS) -2.17
- ATM (ATM serine/threonine kinase): CRISPR Score (CS) -2.15
- ABL2 (ABL proto-oncogene 2, non-receptor tyrosine kinase): CRISPR Score (CS) -1.99
- CSNK2A1 (casein kinase 2 alpha 1): CRISPR Score (CS) -1.98
- CHEK1 (checkpoint kinase 1): CRISPR Score (CS) -1.92
- CDK9 (cyclin dependent kinase 9): CRISPR Score (CS) -1.89
- CDK12 (cyclin dependent kinase 12): CRISPR Score (CS) -1.87
- CLK2 (CDC like kinase 2): CRISPR Score (CS) -1.87
- PRKCG (protein kinase C gamma): CRISPR Score (CS) -1.83
